Organism: Mus musculus
Source: Enrichr library RNAseq Automatic GEO Signatures Mouse
Set type: genes differentially expressed between conditions of a GEO RNA-seq study

Up-regulated or higher (250):
Ifi47, Rsad2, Prdx5, Aoah, Tnfrsf1b, Anpep, Rnf149, Ifi204, Lyn, Tap1, Mthfr, Gbp7, Slc25a37, Nfkb1, Dram1, N4bp1, Ifi203, Mxd1, Sod2, Mov10, Coxfa4l3, Agtrap, Nos2, Fgl2, Ifit2,
Itga5, Jak2, Ca13, Syk, Oasl1, Pou2f2, Csf2rb, Tor1aip2, Sp110, Slc28a2, Ifi208, Ctsc, Ccnd2, Tma16, Rgl1, Clec4a1, Ebi3, Sp140, Gbp6, Plek, Il1b, Slfn8, Pfkfb3, Ifi211, Zbp1,
Casp4, Usp25, Ifi206, Tspan3, Ifih1, Gbp2, Isg15, Sipa1l1, Gadd45b, Fcgr2b, Herc6, Mmp25, Hif1a, Slc7a2, Epsti1, Gpr84, Slc31a1, Tnf, Tnfaip2, Ext1, Tnc, Psma6, Tgtp2, Mx2, Serpine1,
Plagl2, Stat1, Slc16a3, Slc2a1, Il4ra, Myd88, Ifit3b, Gch1, Slc31a2, Gk, Gas7, Slc15a3, Igtp, Serp1, Tnfaip3, Kctd12, Birc3, Acsl1, Stat3, Stk40, Nfkbiz, Rilpl2, Saa3, Isg20, Pilra,
Tlr1, Cxcl10, Kremen1, Peli1, Cav1, Itgal, Mmp13, Gramd1a, Zc3h12a, Pde4b, Rnf213, Ccl3, Helz2, Nfkbia, Gbp3, Usb1, Alas1, Dusp16, Ifit1, RP24-560O24.2, Mx1, Ifi209, Fcgr4, Bcl2a1d, Tlr2,
Pik3r6, Flnb, Parp12, Ifit1bl1, Lcp2, Iigp1, Pim1, Igsf6, Icam1, Tlr3, Hck, Cmpk2, Lacc1, Cflar, Vasp, Tet2, Rab11fip1, H2-T22, Gbp9, Irak2, Rin2, Rassf4, Fndc3a, Cd274, Acod1, Cybb,
Tnip1, 1600014C10Rik, Pik3r5, Spata13, Malt1, Inpp5b, Ccl7, Nt5c3, Slamf7, Msr1, Ehd1, Slfn4, Mmp14, Ccl9, Mefv, Srgn, Psme2, Rigi, Pnp, Ccl4, Socs3, Irak3, Slfn2, Slc25a22, Abcc4,
Cd14, Phf11b, Sdc1, F11r, Susd6, Clec4e, Dusp1, Phf11d, Zfp36, Mndal, H2-Q6, Ccl5, Nfkbie, Gsap, Mtdh, Src, Slc2a6, Ddx60, Ptprj, Pirb, Ifi44, Lztfl1, Rhbdf2, Tax1bp1, Traf1,
Cemip2, Sema4a, Marchf1, Ms4a6d, Slco3a1, Ifi205, Nampt, Nlrp3, Tor3a, Sdc4, Cfb, Ass1, Rapgef2, Samhd1, Nlrc5, H2-Q4, Mapkapk2, Bcl3, Apobec3, Nupr1, Bcl2a1b, Gbp5, Ifi213, Map2k1, Usp18,
Ptges, Cp, Bnip3, Gpd2, Slfn5, Nfkb2, Marcksl1, Snx10, Mlkl, Il1rn, Ms4a4c, Csf3r, Ikbke, Tnip3, Rab32, Ifit3, Cd40, Orai2, Arel1, Tarm1, Casp1, Pdpn, Dtx2, Stard7

Down-regulated or lower (250):
Abcc3 Slc43a2 Impdh2 Mfsd6 Klc4 Parp1 Plxdc1 Ywhah Uhrf1 Timp2 Slc6a8 Rgs10 Cd300lb Rgs1 Cxcr4 Fads1 Cad Snx8 Prkar2a Mocos Arhgap19 Gtf2i Nop56 Slc37a2 Gcnt1
Nceh1 Tubb5 2900026A02Rik Cadm1 Vps13c Speg Slc27a1 Myo7a Jmjd1c Pacsin2 Gcsh Lig1 Ivns1abp Tmx4 Tmem86a Adss1 Cd93 Top2a Dnmt1 Pparg Lair1 Cd84 Ttc7 Itga6 Ncapd2
Dtx4 Wwp1 Pmp22 Cdk18 Agap1 Tgfbr2 Phka2 Plxna2 Pdxk Npc1 Gga2 Pla2g15 Mki67 Ncapg2 Lhfpl2 Zfp36l2 Slc20a1 Hip1 Pdgfa Acox3 Rcbtb2 Arrb1 Mthfd1 Cerk Flvcr1
Rgs2 Gnpda1 Lat2 Aldh9a1 Rrm1 Pcna Nup85 Dnase2a Ank Mcm6 Mrc1 Lmnb1 Rasa3 Epb41 Cluh Rnf150 S1pr1 Xylt1 Fat3 Otulinl Nsd2 Cebpa Hpgds Cacna1a Ccnd1
Ptpra Tpm1 Serpinb6a Il7r Erp29 Havcr2 Mcm7 Slc38a2 Lipa Rab3gap2 Ap1s2 Retreg1 Sulf2 Ahsa1 Mcm4 Tef Fblim1 Pacc1 Lrp12 Glul Mef2c Rnasel Ftl1 Zfp36l1 Bcar3
Prune2 Coro1c Camk1d Mef2a Ldlrap1 Rpa1 Snx30 Nav1 Pnpla7 Arl11 Mcm2 Camk1 Galc Tgfbr1 Tk1 Man1c1 Ide Dab2 Lfng Steap3 Syne3 Nlrp1b Dennd4c Angptl2 Nap1l1
Arap3 Ccna2 Daglb Fkbp5 Pdlim5 Card11 Dock2 Tpcn1 Hmga2 Jun Gas6 Atp8b4 Kcnab2 Olfml3 Gpr137b Nav2 Dgkd Pole Snx5 Pdia4 Bltp2 Nop58 Dapk1 Tlr13 Irag2
Itgb5 Stard9 Il6st Emp1 Cd180 Zranb3 Wdr91 Atp2b1 Kdm2b Plcb2 Syne1 Tuba1b Rnase4 Kif21b Syngr1 Asap1 Gnl3 Prkacb Dnmt3a Prkch Plxnc1 Inf2 Nfatc2 Arhgef7 Gdpd5
Utp20 Mtmr10 Atp6v0a1 Ap1b1 Mtss1 Mical2 Rab3il1 Iars1 Tent5c Cspg4 Nolc1 Arhgef6 Atad2 Rassf3 Maz Pald1 Arl4c Slc9a9 Ptprs Mcm5 Itpr3 Gna12 Pgap6 Hacd4 Dock5
Scamp5 Dusp3 Nrp1 Myo5a Tspan4 Sesn1 Plk2 Kcnk13 Map3k9 Plau Sqle Topbp1 Idh2 Mdn1 Rap2a Bin1 Gpr183 Sack1f Smc2 Pcp4l1 Cdt1 Mvb12b Mcm3 Fasn Ckb

Gene list: Rna-Seq Data GSE119380 1
Study: GSE119380
